BRD-K45893504
Homo sapiens, Harmonizome dataset LINCS L1000 CMAP Chemical Perturbation Consensus Signatures

Set type: small molecule perturbation
Association: gene-small molecule associations by differential expression of gene following small molecule perturbation
Measurement: gene expression by L1000 assay

Increased expression (303):
RPS23, TNPO2, RPL41, RPL7A, RPAP1, LRP8, RPL23A, MGAT3, BCL2L2, RPL21, HERC2, RPS10, RPL27A, NFRKB, ZNF106, ZNF609, MAPK14, TRAPPC9, RASSF7, RNF8, ZNF592, RPS18, SIK2, GFRA3, TCF3,
FOXO1, GPR107, MTHFSD, RPL9, CTRL, NEO1, SLC9A6, TRAPPC10, CENPO, PDIA5, TSPAN1, TGIF2, DAG1, LRPAP1, AVEN, SNPH, PBX2P1, ZBTB39, HDC, NFKBIL1, RPL30, PSTPIP2, DOLK, ST7, RPL13,
RPL32, TMEM164, ANKRD26, DSC2, FOXJ2, SLC16A5, RPL31, RTF1, GLI1, TEX11, C6orf47, RXRA, FBXO46, PIGZ, NLRX1, SETD1A, NOX5, RAD52, DOCK2, NDUFAF1, MED9, C1orf35, CCDC51, YIF1B, CRYGD,
OR12D2, ARID3A, TGM2, PITRM1, ATF7IP2, EPN1, PPT2, ST6GAL1, PRDX6, FGFBP1, C3orf36, XRCC1, ROM1, TDP1, KYAT1, MBOAT2, ZC3H13, RPS14, PRRG2, MCTP2, TFF3, KLK12, TCF15, TYRO3, MTOR,
BRD3, STRN, KCNIP2, TMEM94, TAP2, DENND1C, SORD, INF2, CD40LG, PDIA2, NUDT2, NAAA, ALDH3B1, IGFALS, USP19, MACROH2A2, CHD3, THTPA, ADAM28, LRRK1, CLBA1, SCAND2P, NOS2, MDC1, SEMA3B,
RPS27A, HEG1, NOTCH3, LARGE1, RPS21, GAB2, CPA3, HERC1, AARS1, RPS24, DKKL1, MYL10, MUC5B, CPAP, TBC1D9B, MXD1, KLK14, PRKCG, USP25, RPS2, KLC2, UBOX5, TULP4, CTIF, BRPF1,
ID4, WNT2, GUCA1B, ZC3H4, IQCE, INS, HLA-DQB2, ARHGEF15, RABGGTA, BPIFA1, RPL27, ATXN8OS, SLC35C1, SEPTIN8, PHF20L1, UNC119B, LARS2, AVP, TACO1, WWC2, ABI2, FAM222B, LIMK1, MDN1, RRP1B,
CES1, BICD2, R3HDM1, SPHK2, REC8, TAF6L, TALDO1, STK24, HLA-DOB, TTPAL, PEX5, ACAA1, PPP1R1A, TUSC2, ARAP2, PWWP3A, MYL7, MPPE1, JAK2, PNOC, ZNF444, ZFC3H1, ARFGEF1, ZFYVE9, SLC38A12,
KCNAB2, ARID3B, CCL22, CHD7, MIPEP, NADSYN1, MEAK7, SLC35D1, LETM1, TNNC1, APBB3, HLA-DOA, PDZD8, CLEC16A, AGO2, PLCB2, PHKB, CDX2, PRELP, GPR161, OR7A10, PDX1, PITPNA, R3HDM2, DHRS11,
SH3GL3, GRK1, BRD7P3, GIGYF2, IQCB1, SIL1, RAPGEFL1, NFX1, LOXL1, PCDHA5, OR1F2P, ZFTRAF1, CEP170B, CELA2B, IL18BP, PBRM1, ZNF8, NUP98, TTLL5, TBC1D17, GNAT1, DNAAF8, ZBTB7B, FXYD3, PAOX,
DENND4B, JPT2, TERF2, OSGIN1, DAPK1, EIF5B, CDC42EP4, ZNF646, USP24, CUX1, QRICH1, CDC42BPB, GNB5, NR2F2, FYCO1, FSCN1, RPS13, FKBP6, MAPK9, EIF4ENIF1, SERPINA1, PRKAR2A, AOC1, KIF13B, RPL39,
PIK3R4, SCGB1A1, EIF4G3, SOD3, HOXC4, TRAM2, SFTPA2, SLC7A8, SH3BP1, SLC2A9, POM121, AFG2B, NCAPD3, ADAM19, SNTB2, RANBP3, ENDOG, BORA, CRYZL1, HACL2, EHBP1, STRA6, CEACAM4, EVL, MYL3,
CLCN6, MANF, PURA

Decreased expression (398):
NME1, LINC00588, AMELX, FBXO4, PRKG1, MMP27, TECTA, UBA2, KRTAP4-7, CSN3, GRPR, FAM76A, LGALS13, TMEM50A, PPT1, SPHK1, COL8A2, FERMT2, HADHB, P4HA1, FRMPD4, IFNA14, CROCCP3, CTAGE11P, WDR45B,
GPR19, ZFP30, CFAP68, BUB3, GRM7, IFNA5, TRIM3, MC2R, GHR, TBC1D29P, DNAJC28, PCDH11X, MRPL12, CACNA2D1, TFAP2B, LATS1, CACNB2, H2AZ1, HRH4, ZNF345, GLRA1, NBEA, DNAJC9, EIF2B1, DUSP21,
TRPM2, MAGIX, GAL, SNRPN, CAPZB, H3-3B, TCP10L, CTSL, SRSF3, KIRREL1, SDCBP, GNG13, TRPC5, IFNA1, RAB31, DLG2, TAF7L, UTP18, HS3ST3B1, PYCR1, MAB21L1, NPBWR2, NPTX1, ARPC1B, ACTL6A,
PAGE1, MMP20, MTMR8, SEC14L3, PAX4, GABRA6, OPRM1, OPRPN, TMCO1, KCNJ10, OR2B2, TAS2R3, COL19A1, FAR2, KRT35, CNGB3, TRIM9, TAS2R13, BTN1A1, SSR2, GSC2, HGS, SH3BGRL3, SLC8A1, KCNH1,
PLA2G4C, NDUFA5, POU1F1, IFNA4, MAGEC3, CDC42, FAM114A1, BPNT1, MYOC, TBCB, LDLRAD4, ATG10, EFNA2, CMA1, TRA2B, NAIP, SCARB2, NRIP3, KCNMA1, FCN2, BTG4, TSPAN9, SEC14L1P1, ARL15, TP53AIP1,
RNF32, MAGED2, DDX1, INSL6, GAGE1, ZFP37, GARNL3, VDAC2, CHRNB4, TMX1, FGF12, F2RL3, FCMR, PRPSAP1, CA1, KRT31, GRIA3, SCN1A, CMKLR2, STC2, ARMCX6, TLL1, PPFIA4, NDUFA2, ZBTB6,
THAP9, CDON, ZNF440, ZP2, PAIP1, CADM4, OR2B6, ASPSCR1, RAN, GDF11, FBXO5, MUC7, SAGE1, KANSL2, C1orf21, NPPB, ZNF214, USP27X, ENO1, UBE2D3, BBS10, IFNA21, MATCAP2, CYP39A1, NMU,
CLCN5, PLEKHA2, SMAD5-AS1, H2BC14, ZNF573, CSRP2, ZNF205-AS1, PAFAH2, USH2A, MBNL1, HMGN2, TAS2R8, ATXN3L, SUB1, FOXI1, PCNP, NXT2, LOXL2, LAPTM4A, CHRNA4, ZKSCAN8, TOP2A, ADGRB3, ZNF780B, VASH2,
MYEF2, KCNJ3, SNRPF, PGK1, RASA1, TRMT5, SLC5A4, IL1A, GP6, ABI3BP, SPATA6L, VIP, MSTN, TMEM147, FAABTP, OR3A2, GLP2R, TRPC3, AZGP1P1, TSPAN5, DIS3, ECT2, NLGN1, LAMB4, RUNX2,
RNF7, SMG7-AS1, SEPTIN7, NRAP, ASCL3, NRN1, KCNK3, LRRTM4, GABRA4, RIC3, MINAR1, NES, PROX1, HCRTR2, DENR, PCDHGB6, ELOA2, PKD1, ITGA1, MAGEB2, CD5L, H2BC17, ERN1, U2AF2, ST8SIA3,
RAG2, NPY2R, RPS6KA6, VPS45, PCDHGA1, KRTAP9-9, AVPR2, BLZF1, SEPTIN9, STMN1, ENOPH1, PMCHL1, POU2F3, BAALC, GSTA3, SPI1, ASPHD1, NEK1, PPAT, HNRNPH1, ITGAV, ZNF80, UNC5C, SOX10, PRKAR1A,
NDUFAF7, ANGPT2, SSX7, HNRNPH2, PMF1, KRT12, TAF1B, AP1AR, YRDC, F2RL2, SHQ1, GRM6, USP29, CNIH4, CYP4A11, HNRNPA2B1, SERP1, SPRYD7, PYHIN1, RRM2, FGF14, CRCP, KRTAP1-3, BRINP1, GDAP1,
GPR18, RIT2, NAP1L2, GRM1, XPNPEP3, SLC25A16, PPEF1, ZNF442, PARL, PLPPR1, COX8A, SCIN, ISG20L2, SUMO4, TPD52L2, CADM3, MAGEA1, F2R, VEZT, JUNB, EIF4H, CYP2U1, PCDH12, RHBDL1, NPVF,
ADGRV1, AIMP1, DYM, CD68, CTAG2, SIRT4, JPH3, PDE2A, APAF1, TXNL4B, OGDH, ARMCX1, TPM1, MAGOHB, ACTR3, FN3KRP, EIF3I, PCNX4, HNRNPR, PRR13, SIRPG, ACKR5, LIMCH1, OCM2, ADAMTS6,
CNKSR2, HNRNPK, ZFP2, ABCD2, GNG12, PEG10, ARFGAP3, IRX4, DUSP12, ACTG2, POLR2C, MTUS2, FAM163A, PAK2, SAV1, KCNK7, DPY19L1, TAB1, KNL1, AFAP1, SDHC, UBE2NL, PIK3C2G, PITPNB, POU4F3,
DEK, LAG3, TRPC4, PDE5A, SCGB1D1, NEUROG2, ARSJ, FAM110B, KRTAP2-4, HECW1, LOC100130331, PREX2, IARS2, KLF11, SLC45A2, MPG, CNTN5, GALR1, ITPR1, CNTN1, SREK1, BZW1, NOL3
